AA-87-MP18_0.1uM
Homo sapiens, Harmonizome dataset NIBR DRUG-seq U2OS MoA Box Gene Expression Profiles

Dose=0.1uM, N-(2-Chloro-4-(7-chloro-1-propyl-1H-benzo[d]imidazol-2-yl)phenyl)-6-methylpyridin-3-amine, mglu5 Receptor (mgluR5) Ligands targeting GRM5 (Novartis, 25102171)

Link: https://pubchem.ncbi.nlm.nih.gov/compound/25102171
Set type: drug perturbation
Association: gene-drug perturbation associations by differential expression of gene following drug perturbation
Measurement: gene expression by RNA-seq

Increased expression (7):
RPS16 RPL28 LGALS1 PLA2G5 ZNF90 DKK3 TUBG1
